Organism: Homo sapiens
Source: ChEA3 benchmark signatures
Content: genes that go up after a single transcription factor is knocked out, knocked down or overexpressed (GEO study)

Genes (301):
IL1B, AKR1C4, SEL1L3, HEBP2, ANXA2P1, HIGD2A, STC1, CTSL, KLF6, RPS27L, TCEAL9, REXO2, YPEL5, RNASEK, COMMD3, AKR1C3, TOMM7, NME4, ATP6V0A1, ANKRD33, P3H2, LY96, NDUFS8, ATP6V1E1, ZFAND5,
ATP5F1EP2, COPB1, NQO1, ROMO1, ERRFI1, LGALS3, PRDX5, CSTB, TMEM230, CST3, OST4, TNIP1, IFI27L2, MYL6, PLAT, EMP1, TXNDC17, H1-2, TPT1, CAP1, RNASET2, SPIRE1, BRI3, DUSP1, SLC38A2,
AKR1B1, DHRS7, TMEM14C, CDKN1A, SPINT2, BAMBI, FNBP1, HEBP1, NT5E, RNF181, PGM1, IFITM2, CEBPB, TALDO1, RRAGA, IGFBP6, NEU1, TST, PSAP, LPXN, FNDC3B, CD151, PRDX1, ANGPTL4, DECR1,
DDIT4, COX4I1, LAMP2, LEPROT, CSNK1D, NOP10, H2BC12, EMP3, LGALS1, COX7A2, JUND, FLNB, SCARB2, TMSB10, COX7B, CXCL8, SCG5, CALM2, BASP1, TMED10P1, NDUFA8, GSDME, NUDT14, NEDD8, TPRG1L,
MYL12B, ARF4, SPANXC, LAMP1, ESAM, GNS, B2M, RPS10, CHIC2, SHISA5, COXFA4, NDUFB5, PSMC2, RAB31, FTH1P3, PSMA6, EPDR1, MSN, ARHGDIB, MAP1LC3B, KDELR1, PFDN5, GNG11, MXD4, RAB32,
RAC2, ATP6V1F, GSTO1, ANXA1, TMED3, ITGA5, LOX, HTATIP2, HDAC1, PLIN3, FLOT2, RPL36AL, GARS1, ARHGAP21, IL13RA2, TMEM14B, SRP14, TIMP2, DCTN2, LIMA1, GLRX, PAM, CASP4, CPA4, CAVIN3,
IL18, CTSB, SPANXA1, OAF, GALC, PSMA5, MKRN1, IL1A, SFTA1P, ATP6V1G1, RALA, LOXL4, CKAP4, ATP6V0E1, PTS, GPX1, PERP, COX5B, CIB1, PTGS2, H2AC19, MMP3, RIOK3, PSMB6, SAT1,
SRP54, SERPINB2, OAZ1, TSLIG3A, PRNP, HEXB, PRR13, S100A6, MMP1, PPT1, GPX4, HSPB1, CD68, RRAS, IFITM3, BTG1, PLAAT3, TUBB2A, SAMD9, CYBA, MAPKAPK3, DUSP3, ATP6AP1, IGF2BP3, COX6C,
COX7C, IL6, PLIN2, KRT19, KYNU, S100A10, PSMB7, PODXL, SLC20A1, TACSTD2, H2AJ, SQSTM1, DERA, NDUFA1, SLC2A3, TRAPPC1, HINT1, SPANXA2, PHLDA1, IER3, LSM1, SRGN, ARL6IP5, RING1, ALOX5AP,
MRPL17, DAB2, F2RL1, PGD, ISG20, TMEM158, NPC2, BHLHE40, LRP10, PTGR1, SPANXD, TIMP1, LGALS3BP, ATP6V1B2, DYNLRB1, WBP2, KRT8, LAMA5, IGF2R, PPCS, PJA2, ATP6AP2, PLAU, RAB5B, NDRG1,
PTTG1IP, ANXA2, TMEM59, TMBIM6, ARPC3, FOXQ1, RHOC, SEC61B, PROS1, MFGE8, UQCRHL, OPTN, TXN, TAP1, NDUFS5, SPANXB1, TM4SF1, TSC22D1, SARAF, PPIC, ACO1, MGST3, FTL, MSRB2, LAMTOR5,
FTH1, SERPINB1, NPC1, ISG15, TFRC, FKBP1A, TPD52L2, ATOX1, DSG2, UQCRQ, LHFPL2, KLHDC2, DCBLD1, PTBP3, RAB7A, DAD1, CYP1B1, KRT81, YBX3, TMED9, S100A11, MYL12A, SLC16A3, OCIAD2, ATP5PD,
TFPI2

Experiment: ZNF395 KD HUMAN GSE49613 CREEDSID GENE 813 UP
